Lipoic acid_SNU-423
Homo sapiens, Harmonizome dataset Tahoe Therapeutics Tahoe 100M Perturbation Atlas

Lipoic acid perturbation in SNU-423 cell line (Tahoe Therapeutics)

Set type: drug perturbation
Association: gene-drug perturbation associations by differential expression of gene following drug perturbation
Measurement: gene expression by RNA-seq

Increased expression (100):
KCNMA1, HDAC9, HSP90B1, HIVEP2, FN1, EEF2, INTS6, CADM1, FTH1, IGFN1, LDHA, PCBP2, TSC22D2, SFTPA2, SQSTM1, HSP90AB1, HERC4, NEDD4L, APLP2, SPAG9, ADM, CANX, HSPA5, P4HB, LAMC1,
IARS1, OPTN, RAB7A, MYOF, ABL2, BRD2, RND3, ERO1A, SMG1, FMNL2, TRIO, MAGI2, GOLGB1, RBCK1, DUSP10, ABTB2, AHR, HELZ, DDIT3, ZSWIM6, EPAS1, FRMPD4, EEF1A1, FOXO3, CNOT1,
HILPDA, AFF3, P4HA1, HUWE1, RYBP, SPTBN1, EGFR, EPS8, UBAP2, VEGFA, LOX, CITED2, COL5A1, OSBPL8, HLA-A, SOX9, SLC38A2, UBE2B, PPFIBP1, FNIP1, HMGA2, NFAT5, MLPH, UGCG, IRS2,
B2M, LCOR, KYNU, ZFP36L1, ZCCHC7, CPEB4, AKAP9, ANKHD1, MACF1, PICALM, DNAJC3, USP37, OGA, TLE4, SLC2A1, NHS, HSPA9, PPP1R15A, CHST15, RPS4X, SETX, KDM2A, YBX1, PPP6R3, RBMS3

Decreased expression (100):
- NAMPT (nicotinamide phosphoribosyltransferase)
- DCBLD2 (discoidin, CUB and LCCL domain containing 2)
- ITGB1 (integrin subunit beta 1)
- HIF1A (hypoxia inducible factor 1 subunit alpha)
- VIM (vimentin)
- VCL (vinculin)
- PGK1 (phosphoglycerate kinase 1)
- TPT1 (tumor protein, translationally-controlled 1)
- ZMYND8 (zinc finger MYND-type containing 8)
- IER3 (immediate early response 3)
- VCAN (versican)
- TPM4 (tropomyosin 4)
- STAT1 (signal transducer and activator of transcription 1)
- PTMA (prothymosin alpha)
- HLA-B (major histocompatibility complex, class I, B)
- MT2A (metallothionein 2A)
- CENPF (centromere protein F)
- TOP2A (DNA topoisomerase II alpha)
- SERPINE1 (serpin family E member 1)
- MKI67 (marker of proliferation Ki-67)
- ARL6IP1 (ARL6 interacting reticulophagy regulator 1)
- ELL2 (elongation factor for RNA polymerase II 2)
- ARPC2 (actin related protein 2/3 complex subunit 2)
- EXT1 (exostosin glycosyltransferase 1)
- IFIT3 (interferon induced protein with tetratricopeptide repeats 3)
- EDIL3 (EGF like and discoidin domains 3)
- IGFBP3 (insulin like growth factor binding protein 3)
- FRMD4A (FERM domain containing 4A)
- RPS24 (ribosomal protein S24)
- GPC6 (glypican 6)
- OSMR (oncostatin M receptor)
- KIF4A (kinesin family member 4A)
- IL1RAPL1 (interleukin 1 receptor accessory protein like 1)
- PTPN12 (protein tyrosine phosphatase non-receptor type 12)
- THBS1 (thrombospondin 1)
- MX1 (MX dynamin like GTPase 1)
- GLIS3 (GLIS family zinc finger 3)
- RAI14 (retinoic acid induced 14)
- YWHAZ (tyrosine 3-monooxygenase/tryptophan 5-monooxygenase activation protein zeta)
- TMSB10 (thymosin beta 10)
- ACTG1 (actin gamma 1)
- IQCJ-SCHIP1 (IQCJ-SCHIP1 readthrough)
- CDCP1 (CUB domain containing protein 1)
- IFI16 (interferon gamma inducible protein 16)
- TMSB4X (thymosin beta 4 X-linked)
- BASP1 (brain abundant membrane attached signal protein 1)
- RPL36A (ribosomal protein L36a)
- CD44 (CD44 molecule (IN blood group))
- GBE1 (1,4-alpha-glucan branching enzyme 1)
- TFPI (tissue factor pathway inhibitor)
- RTN4 (reticulon 4)
- ACSL4 (acyl-CoA synthetase long chain family member 4)
- NAV2 (neuron navigator 2)
- ANLN (anillin, actin binding protein)
- BICC1 (BicC family RNA binding protein 1)
- ENO1 (enolase 1)
- PITPNC1 (phosphatidylinositol transfer protein cytoplasmic 1)
- NUCKS1 (nuclear casein kinase and cyclin dependent kinase substrate 1)
- SBF2 (SET binding factor 2)
- ZNF292 (zinc finger protein 292)
- PARP14 (poly(ADP-ribose) polymerase family member 14)
- KLF6 (KLF transcription factor 6)
- SMC4 (structural maintenance of chromosomes 4)
- CASK (calcium/calmodulin dependent serine protein kinase)
- PHLDB2 (pleckstrin homology like domain family B member 2)
- CALM2 (calmodulin 2)
- RPLP2 (ribosomal protein lateral stalk subunit P2)
- TNIP1 (TNFAIP3 interacting protein 1)
- GNAS (GNAS complex locus)
- RPL35A (ribosomal protein L35a)
- GRIN2A (glutamate ionotropic receptor NMDA type subunit 2A)
- PRR11 (proline rich 11)
- ITGA2 (integrin subunit alpha 2)
- ASPM (assembly factor for spindle microtubules)
- SYNJ2 (synaptojanin 2)
- RAD21 (RAD21 cohesin complex component)
- EIF2AK2 (eukaryotic translation initiation factor 2 alpha kinase 2)
- SYAP1 (synapse associated protein 1)
- ZNFX1 (zinc finger NFX1-type containing 1)
- RPS21 (ribosomal protein S21)
- COL1A1 (collagen type I alpha 1 chain)
- SRGN (serglycin)
- RPL9 (ribosomal protein L9)
- TM9SF3 (transmembrane 9 superfamily member 3)
- DIAPH3 (diaphanous related formin 3)
- GLIPR1 (GLI pathogenesis related 1)
- IFI6 (interferon alpha inducible protein 6)
- TPM1 (tropomyosin 1)
- XRN1 (5'-3' exoribonuclease 1)
- YWHAB (tyrosine 3-monooxygenase/tryptophan 5-monooxygenase activation protein beta)
- HNRNPU (heterogeneous nuclear ribonucleoprotein U)
- SF3B2 (splicing factor 3b subunit 2)
- TMEM41B (transmembrane protein 41B)
- IRF2BP2 (interferon regulatory factor 2 binding protein 2)
- SOX5 (SRY-box transcription factor 5)
- NF1 (neurofibromin 1)
- TUBB (tubulin beta class I)
- RPL37A (ribosomal protein L37a)
- YBX3 (Y-box binding protein 3)
- SLC22A4 (solute carrier family 22 member 4)
